# Ornidazole_SW 1088

Organism: Homo sapiens
Source: Harmonizome dataset Tahoe Therapeutics Tahoe 100M Perturbation Atlas
Set type: drug perturbation
Association: gene-drug perturbation associations by differential expression of gene following drug perturbation
Measurement: gene expression by RNA-seq

Ornidazole perturbation in SW 1088 cell line (Tahoe Therapeutics)

Increased expression (100):
COL6A3 MYH9 TRIO HDAC9 LIMS1 ERRFI1 FAM13A CDH13 SERPINE1 AKAP12 P4HA1 NAV2 UBR5 CXCL8 PDIA6 MYOF PPP2R2A RTN4 ITGA2 AGAP1 SLC4A7 FN1 PDE4D CDC27 MTPN
KLF7 TOP1 ANLN UGCG HNRNPA1 MYL6 DIAPH3 ERO1A UBA6 PTPRM UBC COL5A2 PTPN12 N4BP2L2 WWOX HUWE1 MAP4K4 WDFY2 TIMP3 PDIA4 CBFA2T2 EGFR RPL3 RBFOX2 ASPH
LRBA WSB1 MACF1 GPBP1 ANTXR2 ZNF638 ERC2 PICALM MT2A MKI67 DOCK1 NRXN3 RAB8B NEDD4L NUCKS1 QKI USP37 ELL2 SLC39A8 TPM1 YWHAG CBX3 COL8A1 PRKRIP1 FNDC3B
RPS4Y1 XPO1 TENT2 DSCAM DDX17 ANXA2 SYNPO KDM6A PSD3 RRM2 PNISR NCOR1 STARD13 RPL30 IGFBP7 SNX25 ARGLU1 AFF3 KYNU TNRC6A SBF2 ZNF148 CPAP INSIG2 LAMB1

Decreased expression (100):
- HSPA5 (heat shock protein family A (Hsp70) member 5)
- GAPDH (glyceraldehyde-3-phosphate dehydrogenase)
- HLA-B (major histocompatibility complex, class I, B)
- TGFBI (transforming growth factor beta induced)
- FTL (ferritin light chain)
- SDC4 (syndecan 4)
- RABGEF1 (RAB guanine nucleotide exchange factor 1)
- TMSB10 (thymosin beta 10)
- ROBO1 (roundabout guidance receptor 1)
- UBE2H (ubiquitin conjugating enzyme E2 H)
- COL1A2 (collagen type I alpha 2 chain)
- SLC16A1 (solute carrier family 16 member 1)
- SOD2 (superoxide dismutase 2)
- LOX (lysyl oxidase)
- ATP13A3 (ATPase 13A3)
- ARIH1 (ariadne RBR E3 ubiquitin protein ligase 1)
- KMT2E (lysine methyltransferase 2E (inactive))
- CANX (calnexin)
- VCL (vinculin)
- IL6 (interleukin 6)
- RPL34 (ribosomal protein L34)
- TENT5A (terminal nucleotidyltransferase 5A)
- RPS12 (ribosomal protein S12)
- NDFIP1 (Nedd4 family interacting protein 1)
- SLC2A1 (solute carrier family 2 member 1)
- MARCHF6 (membrane associated ring-CH-type finger 6)
- SLC8A1 (solute carrier family 8 member A1)
- IFRD1 (interferon related developmental regulator 1)
- FTH1 (ferritin heavy chain 1)
- FBXO11 (F-box protein 11)
- NIPBL (NIPBL cohesin loading factor)
- NF1 (neurofibromin 1)
- RAB7A (RAB7A, member RAS oncogene family)
- PDIA5 (protein disulfide isomerase family A member 5)
- EPAS1 (endothelial PAS domain protein 1)
- GCC2 (GRIP and coiled-coil domain containing 2)
- RYBP (RING1 and YY1 binding protein)
- BLTP1 (bridge-like lipid transfer protein family member 1)
- MAPK8 (mitogen-activated protein kinase 8)
- GPRC5A (G protein-coupled receptor class C group 5 member A)
- LCOR (ligand dependent nuclear receptor corepressor)
- ANKHD1 (ankyrin repeat and KH domain containing 1)
- CYP1B1 (cytochrome P450 family 1 subfamily B member 1)
- AKAP9 (A-kinase anchoring protein 9)
- ZC3HAV1 (zinc finger CCCH-type containing, antiviral 1)
- EIF4H (eukaryotic translation initiation factor 4H)
- CEP350 (centrosomal protein 350)
- AUTS2 (activator of transcription and developmental regulator AUTS2)
- KANSL1 (KAT8 regulatory NSL complex subunit 1)
- HM13 (histocompatibility minor 13)
- ZFC3H1 (zinc finger C3H1-type containing)
- NFATC3 (nuclear factor of activated T cells 3)
- GNAI2 (G protein subunit alpha i2)
- SRSF11 (serine and arginine rich splicing factor 11)
- HLA-C (major histocompatibility complex, class I, C)
- NOP58 (NOP58 ribonucleoprotein)
- FRMD4A (FERM domain containing 4A)
- TAF1D (TATA-box binding protein associated factor, RNA polymerase I subunit D)
- NOTCH2 (notch receptor 2)
- MAP1LC3B (microtubule associated protein 1 light chain 3 beta)
- POLR2A (RNA polymerase II subunit A)
- OSMR (oncostatin M receptor)
- PRELID2 (PRELI domain containing 2)
- UBE2D3 (ubiquitin conjugating enzyme E2 D3)
- POTEF (POTE ankyrin domain family member F)
- HLA-A (major histocompatibility complex, class I, A)
- FOXP1 (forkhead box P1)
- CUL3 (cullin 3)
- KLC1 (kinesin light chain 1)
- MBNL1 (muscleblind like splicing regulator 1)
- PHLDA1 (pleckstrin homology like domain family A member 1)
- TPM4 (tropomyosin 4)
- CPNE8 (copine 8)
- EGR1 (early growth response 1)
- SRRM2 (serine/arginine repetitive matrix 2)
- TAS2R14 (taste 2 receptor member 14)
- PRPF3 (pre-mRNA processing factor 3)
- SSBP2 (single stranded DNA binding protein 2)
- PALLD (palladin, cytoskeletal associated protein)
- GORASP2 (golgi reassembly stacking protein 2)
- GLS2 (glutaminase 2)
- UBAP1 (ubiquitin associated protein 1)
- TPST1 (tyrosylprotein sulfotransferase 1)
- SLC6A6 (solute carrier family 6 member 6)
- GFPT1 (glutamine--fructose-6-phosphate transaminase 1)
- LDHA (lactate dehydrogenase A)
- ITGA5 (integrin subunit alpha 5)
- VASP (vasodilator stimulated phosphoprotein)
- MYO1E (myosin IE)
- GNAS (GNAS complex locus)
- CALR (calreticulin)
- SEC23IP (SEC23 interacting protein)
- CTNNBL1 (catenin beta like 1)
- DIP2A (DIP2 acetate--CoA ligase A)
- RPL35A (ribosomal protein L35a)
- CALU (calumenin)
- RPL7A (ribosomal protein L7a)
- RNF216 (ring finger protein 216)
- TPT1 (tumor protein, translationally-controlled 1)
- KTN1 (kinectin 1)
